Organism: Mus musculus
Source: Enrichr library RNAseq Automatic GEO Signatures Mouse
Set type: genes differentially expressed between conditions of a GEO RNA-seq study

Up-regulated or higher (250):
Abhd2, Actr2, Adam19, Adamts12, Adgrg7, Adgrl3, Ago2, Ahnak, AI607873, Akap13, Antxr1, Atf1, Atl3, Atp6v1a, Atrx, Atxn1, B3galt2, Bclaf1, Bgn, Birc6, Bmpr2, Bpifc, Bptf, Brd10, C3ar1,
Cacng7, Calm4, Cbfa2t3, Cbl, Ccdc169, Cd180, Cd247, Cd53, Cd93, Celsr2, Chdh, Clec1a, Coch, Col12a1, Comt, Crebbp, Csf2rb, Cubn, Cxadr, Cyp2b10, Dennd1c, Dennd4a, Depdc5, Dhx9, Dsg1b,
Dsg3, Dst, Eef1akmt3, Ehf, Eif5b, Elovl7, Epb41l5, Epcam, Erbin, Esrp1, Fam184b, Fat1, Fcgr2b, Fem1c, Ferry3, Fgd3, Fgd6, Fosb, Fosl2, Fth-ps2, Fus, Gas7, Gbp2b, Gjb2, Gm13378,
Gm13650, Gm15459, Gm17131, Gm17132, GM20721, Gm21092, Gm2223, Gm37515, Gm42669, Gm42785, Gm42927, Gm43103, Gm45038, Gm7809, Gm8276, Gm9845, Gm9964, Gna13, Gpr15lg, Grem1, Grhl3, Gsdmc, Gvin3, Has3, Heyl,
Hipk1, Hmcn1, Hnrnpa3, Hook3, Huwe1, Ica1l, Igsf10, Il1rn, Inhba, Insyn2b, Irf2bp2, Itpripl2, Jaml, Jmjd1c, Kctd12, Kdm6b, Klk13, Klri2, Kmt2e, Kpna4, Krt16, Krt5, Krt6a, Krt6b, Lancl3,
Lars2, Lilrb4a, Lilrb4b, Lpp, Lsamp, Macf1, Mafb, Map3k20, Mcl1, Med13, Mga, Mki67, Mmachc, Mpzl2, mt-Co1, mt-Co2, mt-Cytb, mt-Nd1, mt-Nd2, mt-Nd4, mt-Nd4l, mt-Nd5, mt-Nd6, Mtrnr2l7, Muc15,
Mxd1, Neto1, Nfat5, Nfia, Nfkb1, Nopchap1, Npm1, Nr4a2, Nrp2, Nsd3, Nup98, Osmr, Pabpc1, Pcdhgb1, Pcna-ps2, Picalm, Pign, Pkp1, Plek, Pof1b, Ppp4r2, Prrc2c, Ptbp3, Ptchd4, Ptgfrn,
Rab27a, Rab7, Raph1, Rasgrp1, Rasgrp3, Rbbp6, Dsc1, Rel, Rln1, Rnase10, Rnf150, Robo4, RP23-145I16.3, Rpl3-ps1, Rps6ka3, Rtn4, Runx1, Sack1b, Satb1, Setd5, Skint3, Slc12a1, Slc15a2, Slc16a14, Slc24a1,
Slc26a7, Slc28a2b, Slc29a3, Slc6a14, Slc6a6, Slc9a7, Smg1, Snap23, Snhg11, Snx5, Spag9, Sprr2a1, Sprr2a2, Sprr2a3, Sprr2d, Sptbn2, Srrm2, St8sia6, Stfa1, Syt13, Tab2, Tacstd2, Taok1, Tbata, Tead1,
Tenm1, Tenm4, Timd4, Tlr9, Tmc5, Tmem72, Lcp1, Tprg1, Trp63, Ttn, Ubn2, Ubr5, Ugt1a5, Unc13b, Usp9x, Vcan, Wdr26, Wnk1, Zbed6, Zbtb20, Zeb2, Zfc3h1, Zfhx4, Zfp280d, Zfp750

Down-regulated or lower (250):
Aamp Ackr3 Actg1 Ak1 Akt1 Aldoa Alyref Angptl4 Anxa2 Anxa5 Anxa6 Ap1s1 Ap2m1 Arf5 Arl1 Arsi Bcat1 Bmp1 Bsg Btg2 C1ra C4b CAAA01147332.1 Calr Calu
Capg Carhsp1 Ccdc80 Ccl7 Ccn1 Ccn5 Cd34 Cd63 Cdr2l Cebpb Cebpd Cfb Chpf Clptm1l Cnih1 Cnn3 Col1a2 Col3a1 Col5a2 Col5a3 Col6a1 Cope Creb3 Cthrc1 Cttn
Cxcl1 Dcn Ddost Dock10 Ecm1 Efemp1 Efemp2 Ehd1 Lbp Eif1 Eif3b Eif4h Eif5a Emilin1 Eno1 Fbln1 Fbln2 Fbxl6 Fbxw8 Fkbp10 Fkbp9 Fos Ftl1 Gaa Gadd45g
Gale Gars1 Gja1 Gm10039 Gm10171 Gm12070 Gm12896 Gm13461 Gm19680 GM20390 GM20425 Gm20431 GM20503 Gm20547 Gm7332 GM9747 Gm9762 Gnas Gpi1 Gpr153 Gpr180 Gpx4 Gsn Gstm2 Gtf2h4
H13 Has1 Hdgf HIST1H2AP Hmgb1 Hmgn2 Hnrnpk Hspa1b Hspa5 Hspa8 Htra1 Ier2 Ier3 Ifi211 Igfbp4 Igfbp6 Il11ra1 Il33 Il6 Ilk Irf1 Itm2c Jun Junb Jund
Kdelr3 Lamb2 Laptm4a Ldha Leprot Lgals1 Lmna Ly6a Ly6c1 Lypla2 Fez1 Maged1 Maged2 Manf Mcrip2 Mfap2 Mfge8 Mgst1 Mlf2 Mmp2 Mmp23 Mgat2 Morf4l2 Mrip-ps Ms4a4d
Msl3l2 Mt1 Mtch1 Myl12a Myl6 Napa Ndn Nfkbia Nr4a1 Nucb1 Nupr1 Nxnl2 Oaf Oaz1 P3h4 P4ha1 P4ha2 P4hb Pcbp1 Pcolce Pdia6 Pfkl Pfn1 Pgk1-rs7 Pkm
Plat Plod3 Pofut2 Ppib Ppp1ca Prdx1 Prdx4 Prdx6 Prr13 Prss23 Psmd7 Ptma Ptov1 Ptx3 Rab1b Ranbp1 Rarres2 Rcn3 Rnase4 Rnd1 Zfp36 Rnh1 Rpl10-ps1 Rpn1 Rpn2
Rps16-ps2 Rps2 Saa3 Sec61a1 Selenof Serf2 Serpinb1a Serpinb2 Serpinf1 Serping1 Serpinh1 Sigmar1 Slc16a3 Slc38a10 Slc39a7 Smim12 Socs3 Sparc Spcs2 Spsb1 Srm Surf4 Tagln2 Tapbp Tceal9
Timp1 Tle5 Tmed2 Tmed3 Tmem59 Tmsb10 Tmsb4x Tnfaip2 Tnfaip6 Tpi1 Trpc4ap Tspan3 Tspan4 Tuba1a Txndc5 Uap1 Ubb Ubb-ps Ubc Vapa Vcp Xbp1 Yif1b Zfp213 Znhit2

Gene set: Adipocyte Derived Days Injury GSE126514 6
Study: GSE126514
